Organism: Homo sapiens
Source: Enrichr library L1000 Kinase and GPCR Perturbations
Set type: genes differentially expressed after knockdown, knockout, mutation or overexpression of the named gene
Resource: https://clue.io/

Up-regulated or higher (300):
CEACAM3, HBEGF, DLGAP2, KLF17P1, PEG3, ANKRD26, CRYBA2, POU2F1, PCDHGA8, TAF9B, ADGRV1, MAP2K5, ELAC1, KLHL24, NTF3, SMR3A, AKAP5, ZNF287, CXCR3, DHX32, STK11, CUL7, CFAP46, KPNA1, TMEM160,
GOLGA5, TBC1D22B, NR4A1, ZDHHC17, ZNF345, CDC5L, CEND1, ETFA, CYP2F1, F10, CACNA2D1, PDPR, NPY4R, ABHD8, RNASEL, PAPOLB, VWA7, H2BC3, CEP131, KRTAP2-4, FUZ, PPP2R5B, SH3PXD2A, KIAA1654, ZNF205-AS1,
PLCB2, RSRC2, TAS2R10, PCDHGB6, TSKS, CPT2, N4BP2L2-IT2, GOLGA1, ZNF665, SHH, EDA2R, TPX2, KCNMB2, GP6, FAM131A, SLC39A9, GPT, COQ8B, CYSLTR2, KRTAP1-1, KCNB2, CA5BP1, CNOT4, SUMO4, RAD51C,
ZNF695, E2F5, CCNJL, SMG7-AS1, FUT2, ZCCHC4, BDKRB1, ADGRE1, KRI1, NOL10, CHRNA4, MT3, P2RX2, SLC25A30, MPC1, TTLL5, FETUB, GPR135, ASPH, MGC2889, PMS2P3, DSCR4, GRK4, ZNF23, APOL2,
CCDC87, TANC2, THRA, HCG9, SPATA2, RFX2, BLM, KRT35, SECISBP2, HCG4B, VAC14, CDH8, DTNB, FAM215A, MYBPC3, NFKBIB, DOK2, DGCR6L, CINP, PNPLA2, TMPRSS11D, GIT2, PMS2P4, FBXO42, LILRB3,
HLA-DRB4, BCL2, GAS7, CADPS, REX1BD, PRX, RECK, RAB2A, TCP10L, EDA, CHRNA3, KLHL35, RAB3GAP1, EXOC5, ELP6, BTN2A2, KIF1A, BZW2, PSG9, SLC1A2, TP53BP1, RPL38, LOC100130331, FBXW10B, CCDC51,
LTN1, WSCD2, ZNF518A, PPP2CB, SLC35E1, PTPN1, ELL2, TXN2, SPAG11A, ENDOG, INSL6, OPN1SW, RBMXL2, PPP1R9A, H4C7, HR44, HIPK3, ADAM18, G3BP1, MTF1, MEG3, ST13, SNCAIP, EFS, HMGCL,
FOXE3, AGGF1, OTULINL, EIF4A2, CARTPT, TSR1, ARHGEF38, PDE4C, FLT4, AKIRIN2-AS1, TUSC3, SND1-IT1, ZC3H7B, VDR, DCX, XRCC2, CEP83, NUP88, SP140, RNF17, GUCA1A, PCDHA3, RBP4, MIP, PADI1,
SIX2, KIF25, COL4A3, CYP2B6, EXTL1, CETN3, QTGAL, OR10J1, GHRHR, MTMR10, ANGPT4, NPR3, BAIAP2, A4GNT, ZNF492, ENTREP2, CHAD, PTGIR, CACNG2, SMOX, ERN2, LGI2, SIRT3, CNTRL, AKAP17A,
USP34, REPS1, FGD1, NEUROD4, LOC440792, TIMM44, NIPBL, EVPL, CCDC40, TMPRSS6, KCNK13, GNGT1, ABCB8, ARB2A, IFNA1, KCNIP2, AP4M1, SLC25A16, CLDN17, SHOX2, SPINT1, ADTRP, BCAS4, TEX13B, RASAL2,
PPBPP2, LILRA2, LIFR, SMIM14, ERG, SERPINB8, EXOSC4, SLC22A17, CAV3, UBE2D3, FN3K, GH1, HNF1A, SPINT3, ATP10A, CACNA1B, FBXO2, NPTX2, CHML, TSSC4, H2AC4, ODAD2, ODZ3, AMZ2, ENPP1,
SLC26A1, ZXDB, GIPR, ZNF480, COQ3, OR12D3, RPS2P45, TAF2, PYY2, TRIM10, DLST, ZFHX2, H2AP, USP2, DDR1-DT, PLAC8, OMP, TAL1, IL1RN, ASCL1, CTAGE1, ZNF274, DKK2, CBX8, WNT16

Down-regulated or lower (300):
AACS, ABCD4, AMIGO2, ANAPC5, ANPEP, AP2S1, APOC4, ARL15, ARL5A, ASMT, ATAT1, ATP6V0A1, ATXN7L1, AVL9, AVP, BACE1, BAP1, BMP8B, BRD2, BTC, C10orf88, C5AR2, CASKIN2, CBX3, CCSER2,
CD163, CD302, CD40LG, CD96, CDC7, CDCA3, CEMIP2, CENPN, CENPO, CHRD, CHRNE, CLCN1, CLDN14, CLSTN3, CMA1, COQ7, CORO7, CRBN, CRTAM, CRY2, CRYBB2P1, CRYGB, CTDSP1, CTF1, CUTA,
CYP51A1, DHFR, DLG4, DRD3, DRG2, DYRK1B, EFCAB6, EIF5A2, ELOA2, ELOVL1, ELOVL2, ENOX2, ETF1, EVX1, EXOSC10, EYA3, FABP2, FAIM2, FAM110D, FAXDC2, FBXL8, FDPS, FGF20, FGF3, FILIP1L,
FKBP6, FNDC8, GABRA6, GAD2, GAMT, GARRE1, GDNF, GFER, GGCT, GJA1, GLA, GPATCH1, GPATCH4, GRK1, H1-3, H1-6, H3C7, HADHB, HCFC1R1, HGD, HIF1AN, HLA-E, HMG20B, HMGA1, HMGXB3,
HOXB3, HTR1D, IDH3B, IFNA14, IFNA6, IGFALS, IGFBP7, IKZF4, IL1RAPL1, IL3, IL36RN, IL5RA, INO80B, INPP4A, INTS6, INVS, IPO8, IQSEC1, ITGB3, JAK3, JCHAIN, JPH2, JPH3, JPT2, KAT8,
KCNC2, KCNH1, KCNJ4, KCNV1, KLHL18, KLHL4, KRT37, KRT8P12, LBR, LCAT, LIM2, LIMS2, LOC100128640, LOC100131298, LOC729799, LORICRIN, LPCAT4, LRFN4, LRRC20, LSS, LYN, MAFB, MAG, MAN2A2, MAPK8,
MCRS1, MDC1, MED21, MFAP5, MLNR, MLXIPL, MNX1, MPP1, MRPL28, MS4A4A, MT1G, MT1X, MTMR7, MUC1, MUSK, MXD4, MYCT1, MYO1B, MYO5A, NAA80, NAGLU, NCLN, NHEJ1, NOX5, NPAS1,
NPHP1, NPY2R, NRF1, NTN3, NUBP2, OLIG2, OR12D2, OR2H2, OSBPL2, PAFAH1B2, PAK1, PCBP2, PCDH11X, PDC, PEF1, PIGQ, PIK3C2G, PIN1P1, PIP5K1B, PISD, PKP4, PLAA, PLEKHH3, PLP2, PLXNB3,
PODXL2, POLR1G, POLR3F, POU4F3, POU6F1, PPY2P, PRKAR1B, PRM1, PRSS23, PSME3, PTTG3P, PYGO1, QPCTL, R3HDM1, RAB1B, RAN, RAX, RBMY2FP, RFPL1, RHBDD3, RNF123, RNF2, RNF216, RNPEPL1, RPGR,
RPL36A, RRS1, RSRC1, RUNX2, RXFP3, SCG5, SCGB1D2, SCGB2A1, SCIN, SCNN1D, SEPHS1, SIGMAR1, SIM1, SLC22A4, SLC25A42, SLC66A1, SLC66A3, SMARCD1, SMIM7, SNF8, SORBS3, SOX14, SOX18, SPEN, SRRM1,
SSR1, SSR2, ST8SIA5, STOML2, STUB1, STXBP2, SURF2, SUZ12, TAFAZZIN, TAOK2, TBC1D10B, TES, THNSL2, THTPA, TIGD6, TIMELESS, TK2, TLE6, TNP1, TOMM20, TOR1A, TRAV8-3, TRBC2, TRBV10-2, TRIM62,
TSPAN4, TTC12, TTC33, TXNRD2, TYMS, UBASH3A, UBE2C, UBXN1, UGT2B4, VENTXP1, VSX1, VWA8, WNT1, YARS2, YBX3, ZBP1, ZBTB6, ZBTB7C, ZMIZ2, ZNF358, ZNF41, ZNF484, ZNF609, ZNF75D, ZYX

Gene list: NR0B1 knockdown 96h HA1E
